Organism: Homo sapiens
Source: Harmonizome dataset CM4AI KOLF21J CRISPRi Gene Perturbation Atlas
Set type: gene perturbation
Association: gene-gene perturbation associations by differential expression of gene A following perturbation of gene B
Measurement: gene expression by RNA-seq

Increased expression (249):
DDX43, OCM, CATIP, CSMD3, CNTNAP4, APBB1IP, MATN1, ADGRG3, PTPN7, MAPK8IP2, HTR1E, NRSN1, RERG, GOLGA6C, RGS22, TBC1D21, ANGPT4, EXTL1, HTR1B, FYB1, GPR146, SPMIP6, CSP2, ABI3, CCNI2,
SPHK1, KYNU, CER1, SAXO5, SLC5A8, TAS2R13, CARD14, TXLNB, SACK1A, RNF217, NYAP2, INHBB, WEE2, OR2A1, DNAI2, CPNE6, ERBB4, RASSF6, SLC22A10, ACOT12, HGD, PIGU, PLEKHG5, IGFL3, PTK6,
RRAD, OR10A2, MTTP, ZNF324B, CRB1, TRPV2, TRPV5, TDRD6, PTGER1, NCF2, RLN1, PGBDF, RSPH6A, HCRTR1, NXPH3, PDYN, ELMO2, CYB561D1, S100A9, HES4, MEIKIN, TDRD5, RS1, SLC60A2, H2BC1,
RIOX2, ATP5F1A, CRYBG1, NUP42, NFIX, CES4A, YPEL4, AVPR1A, PNLIPRP2, BNC1, SQOR, PNMA8B, GPAT3, SPMAP1, LITAFD, LINC02268, ANKRD42-DT, PVALEF, TEX46, CMKLR2, VXN, GBA1, CYBC1, ANGPTL8, TMPRSS7,
MISO1, ZNF28, LEF1, PLEKHA7, SNRK, OOSP1, OR2A12, SCRT1, CLDN9, LTBP2, CCIN, OASL, SCN7A, LSP1, SPDYC, ASB4, GPR37L1, F5, CSAG2, DLK1, ZAR1L, VCX3A, PGA5, C7orf57, GSC,
GJD4, ATP13A4, PTGS2, BDH2, CAMK2B, TMEM204, FAM177B, AKNAD1, CD52, SLC6A13, C16orf78, MRPS15, MRAP, HUS1B, MAB21L3, MAP3K19, CDHR4, CLRN1, FNDC1, VILL, DNAJB13, SOWAHA, RAD21L1, TESPA1, HCRT,
KLHL1, PIH1D2, KCNS1, AQP7, TRIM55, RANBP3L, NYX, TSPAN19, GPR142, SERPINB8, PLA2G2C, GPRC6A, CCDC78, TMEM255A, SLC17A3, NICN1, GOLGA8K, CSF1R, DCT, PENK, TTC9B, IFITM5, SPATA45, SEZ6L, PCBP4,
DENND1A, P2RX1, SIAH3, LRRK2, UTS2R, CPA1, CAMKK1, GRAPL, CACNG7, NLRP3, ADGRV1, AHSG, MMP10, ADAM20, SYTL4, CEACAM20, GALNT15, ZBED6, LAMP3, MS4A12, SPINT4, PRSS21, GALR3, CLCN2, CPLX1,
GYS2, PBDC1, TMEM132C, ABCC1, NR4A3, TLDC2, DDX53, ARL1, TMEM86B, GCM2, TMIGD3, AOC3, CARD6, VPS25, ACKR3, PNLDC1, IHH, PRSS55, CHRFAM7A, KRT17, CMPK2, APOL6, XIAP, PUM2, TMEM209,
MAST3, MYLIP, PSIP1, RPRD1A, WWC2, ARHGEF39, ZSCAN18, RAB21, CHD1L, BDP1, PYROXD2, CCDC6, CMBL, ADAMTSL1, DAZL, PCED1A, TSSK3, MAP7, CPSF2, SALL3, MT1G, YTHDC2, TOX, TMEM45A

Decreased expression (167):
ENGASE, VDR, RCN3, RPS14, APEX2, RPL13A, ARHGEF37, PRLR, RPS4X, NIPA2, PON3, MED29, PATL2, FMNL1, C19orf47, GAL, FEM1A, GRSF1, LGALS9, KLHL31, MPZ, THSD1, PPIL3, CHRNB1, UPF3B,
DERL3, NDUFB9, DDX19B, RHOV, POPDC2, ARHGAP6, CD38, POFUT1, UQCRH, LRRIQ4, EIF2D, PTMA, RPL22L1, CYTIP, CELF1, MRPL41, CDH6, LRRD1, CSRP1, TMEM100, PSMC5, RAB3A, SHD, STX2, DOK1,
RPL34, E2F8, CXCL2, CCDC85C, CPNE7, CLTB, P3H4, GAGE10, UBA52, CAPN6, DUSP4, PRPH2, TTLL9, FCRLB, LEAP2, CRYBA4, SLC4A3, TEX12, ZFP92, OCA2, CAPN3, LRRC26, C10orf88, ODAD3, DYNC2I2,
H3C1, TTLL13, EAF1, CHPF, NIBAN3, MOG, PTPA, RPL29, WBP2, PDCL2, OR3A2, TMEM187, PDCD4, WDR76, C4orf51, NUTM2E, DDX4, TMEM183A, APRT, CYP2J2, RPL13, NIPSNAP1, SEMG1, SPDYE16, S100A14,
ZSCAN16, GNB1L, ABTB1, AMIGO1, TMEM50A, COX6A1, RPL3, ZNF613, ST8SIA3, PCDHB2, DNAJC9, ZKSCAN4, SCGB3A2, MIER3, AATF, PIP5K1A, NTN1, SFRP2, RALGPS1, C19orf81, SYNPO, PDE2A, ART4, HEY1, PRDM1,
NINJ2, KIF19, ELFN1, H1-1, FRMD1, KCNJ8, FPR3, C1QTNF2, APTX, ZNF22, TRIM6, FKBP10, RPS10, YEATS4, HACL2, BBC3, BRI3, CPXM1, TYMP, IL15RA, GNMT, IMP3, HLA-DMB, TM4SF18, HORMAD2,
ZNF837, CYP26A1, SDS, USP49, GLB1L2, GAB3, ZNF646, GGACT, HDHD5, SPARC, RHEB, RNF40, GTF2H2, EMG1, HACD1, TRA2A, MGST1

Gene list: ARFGAP2
ADP-ribosylation factor GTPase activating protein 2.  (NCBI Entrez Gene Database, 84364)
